Organism: Homo sapiens
Source: Enrichr library LINCS L1000 Chem Pert Consensus Sigs
Set type: genes differentially expressed after treatment with a drug or compound
Resource: https://maayanlab.cloud/sigcom-lincs/#/Download

Up-regulated or higher (244):
ABAT, ABHD2, ABLIM1, ACKR3, ACSL1, ACTA1, ADAMTS5, AKR1C3, ALCAM, AMIGO2, ANXA9, AQP9, ARG1, ARMCX3, AZGP1, BACH2, BPTF, CA12, CA2, CALML5, CANT1, CANX, CBX1, CCNG2, CD164,
CD36, CDC20, CDH3, CDK5RAP3, CDSN, CERS6, CGA, CHI3L1, CHN1, CHRNA1, CHST15, CILP, CKM, CLDN3, COPA, CRABP2, CRYBG1, CTSK, CUEDC1, CX3CR1, CXCL10, CYP2C9, CYP2J2, CYP3A4, DAAM1,
DCPH1, DDX60, DHX40, DIO1, DSC1, DSG1, DSP, EFNA1, EIF1AX, EIF2S3, ENAH, EPHB2, ERBB4, ESR1, F12, FABP4, FBLN2, FBN1, FBN2, FLG, FLNB, FMOD, FNDC3B, GAL, GALNT6,
GATA3, GC, GDF15, GFRA1, GOLM1, GRB2, GRB7, HACD3, HAUS2, HBP1, HELZ, HERC6, HILPDA, HMG20B, HMGCS2, HOPX, HSDL2, HSPA5, HSPA6, ICAM1, IFI27, IFI35, IFI44, IFI44L, IFI6,
IFIT1, IFIT2, IFIT3, IFNAR1, IGFBP4, IGSF3, IL17RB, IL32, INHBB, IRF7, IRF9, ISG15, ITGB4, JUP, KCTD12, KDM6A, KLHL41, KLK10, KLK5, KRT1, KRT14, KRT2, KRT23, LCE2B, LGALS1,
LGALS8, LPP, LRIG1, LRRC15, LUC7L3, LY6E, MACF1, MAGED2, MAP3K8, MB, ME1, MED13, MEOX2, MFAP2, MKNK1, MLPH, MMP2, MX1, MXRA5, MYB, MYL2, MYO6, MYOF, NEBL, NFATC3,
NOTCH2NLA, NPIPB3, NPR3, NRCAM, OAS2, OAS3, OASL, OSR2, P2RX4, P4HB, PAWR, PERP, PLAAT3, PLAGL1, PMP22, PRDX1, PSPC1, PTP4A3, RAB25, RHOB, RHOBTB3, RHOD, RHOH, RND3, RNFT1,
RUNX1, RXRA, RYBP, S100A14, SAMD4A, SCAND1, SCGB1D2, SCGB2A1, SCGB2A2, SCUBE2, SETD5, SLC12A2, SLC2A1, SLC2A6, SLC38A1, SLC39A6, SLN, SMC1A, SNX7, SPINK1, SPON2, SRSF11, STC2, STK26, SULT2B1,
SWAP70, TBC1D9, TENT4A, TES, TFF1, TFF3, THBS4, TIMM9, TLE1, TLK2, TLR2, TMEM135, TMPRSS3, TNFAIP6, TNFSF10, TNNC1, TNS3, TPBG, TPD52L1, TRIM37, TRIO, TRPS1, TSKU, TSPAN13, TTC39A,
TTN, TUBD1, TXNIP, TYRP1, UGT2B4, USP18, VPS72, VTCN1, WSB1, XAF1, XBP1, ZKSCAN1, ZNF160, ZNF395, ZNF44, ZNF587, ZNF611, ZNF721, ZNF91

Down-regulated or lower (250):
A2M, ABCC10, ACOT7, ACP5, ACTA2, ADAMTS1, ADD3, ADIRF, AKR1B1, ALDOA, ALOX5, ANOS1, ANXA1, APOO, ARG2, ASAP2, ASH2L, ATMIN, ATP1B3, AVEN, AXL, BEX1, BEX4, BGN, BTG3,
C1QB, C7, CBFB, CBR3, CCN2, CCNB2, CD4, CD7, CD74, CDC25B, CDH2, CEACAM6, CEACAM7, CEBPZ, CETN2, CFAP20, CHST1, CITED2, CLDN10, CMC2, CNN1, COQ2, COTL1, COX7B, CPB1,
CRIPT, CRISP3, CSGALNACT1, CSRP1, CSTA, CTSC, CXCL8, CYCS, CYP4B1, DDRGK1, DDX3Y, DEFA4, DEFB1, DGKZ, DIAPH2, DKK1, DRC8, DTL, EIF1AY, ELANE, EMC8, EPCAM, EXO1, FAM171A1, FCER1G,
FCN3, FGF13, FKBP1B, FOSB, FOXC1, FOXG1, FXYD5, G3BP1, GLRX5, GNAS, GNG11, GPNMB, GPX1, HAUS7, HBB, HLA-DQA1, HPRT1, ID1, ID3, ID4, IFT27, IFT52, IL13RA2, IL2RG, IMPA1,
ITGAE, JAG1, JCHAIN, KAZN, KCNS3, KDM5D, KIF1C, KLHL21, KRT13, LAMP3, LANCL2, LAPTM4B, LDB2, LDHB, LPAR6, LXN, LY96, LYZ, LZTS3, MAL, MAN2B1, MAOA, MAP1S, MAPK1IP1L, MATN2,
MCOLN1, MEIS1, MEIS2, MFSD1, MGP, MICAL1, MLF1, MMP7, MNS1, MOXD1, MPC1, MRPL23, MSLN, MSMB, MSN, MT2A, MTMR2, MUC4, NDUFA1, NFKBIB, NFU1, NME5, NPTXR, NPY, NPY1R,
NR2F1, NR4A1, NSDHL, NSMF, NUDT1, NUDT11, NUP93, ODC1, OGFRL1, OLFM4, OPN3, OSBPL3, PABPC4, PARP2, PCP4, PCYOX1L, PER1, PHLDA1, PIR, PLAC8, PLAT, PLPP1, PODXL, POLE2, PPIF,
PRKAR2B, PSMB10, PSMC3IP, RAD51, RARRES1, RER1, RGS1, RGS4, RNASET2, RPA3, RPS26, RPS4Y1, RRS1, S100A8, SCG5, SCGB1A1, SDC2, SERPINB9, SERPINE1, SETD6, SFRP1, SFTPA2, SFTPD, SGK1, SH2B3,
SLC3A1, SLC44A4, SLC6A14, SLC6A8, SLPI, SMARCA2, SOCS2, SPAG16, SPARC, SPOCK2, SPRR3, SPTSSA, SRGN, STAR, STC1, STIMATE, SUSD4, TACC2, TARP, TCF21, TCIM, TFRC, THAP10, TM4SF1, TMEM255A,
TMEM47, TMSB15A, TNFRSF14, TNS1, TPM2, TPPP3, TRPV2, TSPAN6, TSPAN8, TSPYL5, TUBA1B, TYROBP, UAP1, UBE2E3, UCHL1, UFD1, UNC119B, UNC13B, VDAC2, WT1, YWHAB, ZBTB16, ZDHHC11, ZNF318, ZYX

Gene list: SA-1921599
